Organism: Homo sapiens
Source: Harmonizome dataset NIBR DRUG-seq U2OS MoA Box Gene Expression Profiles
Set type: drug perturbation
Association: gene-drug perturbation associations by differential expression of gene following drug perturbation
Measurement: gene expression by RNA-seq

Increased expression (7):
TMEM258, RNF181, ELOB, RPS26, BLOC1S1, LGALS1, RPL13A

Gene set: BB-75-XU05_0.1uM
Dose=0.1uM, Scopoletin, LDL Antioxidants;Inducible Nitric Oxide Synthase (NOS-2) Inhibitors;Nicotinic Receptor Agonists;Acetylcholinesterase Inhibitors targeting ACHE, NOS2 (Novartis, 5280460)
Link: https://pubchem.ncbi.nlm.nih.gov/compound/5280460
